ZNF589 SIRNA BT549 HUMAN GSE79586 RNASEQ DOWN
Homo sapiens, ChEA3 benchmark signatures

Content: genes that go down after a single transcription factor is knocked out, knocked down or overexpressed (GEO study)

Genes (92):
- ABL1 (ABL proto-oncogene 1, non-receptor tyrosine kinase)
- ACLY (ATP citrate lyase)
- ACTN4 (actinin alpha 4)
- AK2 (adenylate kinase 2)
- ATAD2 (ATPase family AAA domain containing 2)
- ATP13A3 (ATPase 13A3)
- B4GALT1 (beta-1,4-galactosyltransferase 1)
- BPNT2 (3'(2'), 5'-bisphosphate nucleotidase 2)
- CAPNS1 (calpain small subunit 1)
- CBX1 (chromobox 1)
- CCNA1 (cyclin A1)
- CD44 (CD44 molecule (IN blood group))
- CENPF (centromere protein F)
- CKS1B (CDC28 protein kinase regulatory subunit 1B)
- CLMP (CXADR like cell adhesion molecule)
- CPSF7 (cleavage and polyadenylation specific factor 7)
- CTSB (cathepsin B)
- CTSL (cathepsin L)
- DDIT4 (DNA damage inducible transcript 4)
- DHCR24 (24-dehydrocholesterol reductase)
- DPYSL2 (dihydropyrimidinase like 2)
- DYNC1H1 (dynein cytoplasmic 1 heavy chain 1)
- EIF1AX (eukaryotic translation initiation factor 1A X-linked)
- EPAS1 (endothelial PAS domain protein 1)
- ERRFI1 (ERBB receptor feedback inhibitor 1)
- FADS1 (fatty acid desaturase 1)
- FADS2 (fatty acid desaturase 2)
- FDFT1 (farnesyl-diphosphate farnesyltransferase 1)
- FDPS (farnesyl diphosphate synthase)
- FLNA (filamin A)
- FOXM1 (forkhead box M1)
- FSTL1 (follistatin like 1)
- GAPDH (glyceraldehyde-3-phosphate dehydrogenase)
- GLO1 (glyoxalase I)
- GNG12 (G protein subunit gamma 12)
- HMGCS1 (3-hydroxy-3-methylglutaryl-CoA synthase 1)
- HMGN2 (high mobility group nucleosomal binding domain 2)
- HMOX1 (heme oxygenase 1)
- HNRNPH1 (heterogeneous nuclear ribonucleoprotein H1)
- HSP90AA1 (heat shock protein 90 alpha family class A member 1)
- HSPA1A (heat shock protein family A (Hsp70) member 1A)
- HSPA1B (heat shock protein family A (Hsp70) member 1B)
- HSPA5 (heat shock protein family A (Hsp70) member 5)
- IGFN1 (immunoglobulin like and fibronectin type III domain containing 1)
- LAMP2 (lysosome associated membrane protein 2)
- MACF1 (microtubule actin crosslinking factor 1)
- MAP1B (microtubule associated protein 1B)
- MAP4 (microtubule associated protein 4)
- MKI67 (marker of proliferation Ki-67)
- MMP14 (matrix metallopeptidase 14)
- MT-ATP6 (mitochondrially encoded ATP synthase 6)
- MT-CO1 (mitochondrially encoded cytochrome c oxidase I)
- MT-CYB (mitochondrially encoded cytochrome b)
- MT-ND1 (mitochondrially encoded NADH dehydrogenase 1)
- MT-ND4 (mitochondrially encoded NADH dehydrogenase 4)
- MT-ND4L (mitochondrially encoded NADH 4L dehydrogenase)
- MT-ND5 (mitochondrially encoded NADH dehydrogenase 5)
- MT-ND6 (mitochondrially encoded NADH dehydrogenase 6)
- MTRNR2L12 (MT-RNR2 like 12 (pseudogene))
- NAMPT (nicotinamide phosphoribosyltransferase)
- NOMO2 (NODAL modulator 2)
- NUCKS1 (nuclear casein kinase and cyclin dependent kinase substrate 1)
- OAT (ornithine aminotransferase)
- OSMR (oncostatin M receptor)
- PABIR2 (PABIR family member 2)
- PALM2AKAP2 (PALM2 and AKAP2 fusion)
- PBK (PDZ binding kinase)
- PDXK (pyridoxal kinase)
- PKM (pyruvate kinase M1/2)
- PPIP5K2 (diphosphoinositol pentakisphosphate kinase 2)
- PTMA (prothymosin alpha)
- RAB27B (RAB27B, member RAS oncogene family)
- SCARB2 (scavenger receptor class B member 2)
- SERPINE2 (serpin family E member 2)
- SLC22A5 (solute carrier family 22 member 5)
- SLC25A37 (solute carrier family 25 member 37)
- SMG1 (SMG1 nonsense mediated mRNA decay associated PI3K related kinase)
- SOD2 (superoxide dismutase 2)
- STMN1 (stathmin 1)
- TAOK1 (TAO kinase 1)
- TIMP2 (TIMP metallopeptidase inhibitor 2)
- TMED5 (transmembrane p24 trafficking protein 5)
- TMEM167A (transmembrane protein 167A)
- TMPO (thymopoietin)
- TOP2A (DNA topoisomerase II alpha)
- TUBA1A (tubulin alpha 1a)
- TUBA1B (tubulin alpha 1b)
- TUBA1C (tubulin alpha 1c)
- TXNRD1 (thioredoxin reductase 1)
- UCHL1 (ubiquitin C-terminal hydrolase L1)
- UGCG (UDP-glucose ceramide glucosyltransferase)
- YWHAB (tyrosine 3-monooxygenase/tryptophan 5-monooxygenase activation protein beta)
